# AC-91-TS36_0.01uM

Organism: Homo sapiens
Source: Harmonizome dataset NIBR DRUG-seq U2OS MoA Box Gene Expression Profiles
Set type: drug perturbation
Association: gene-drug perturbation associations by differential expression of gene following drug perturbation
Measurement: gene expression by RNA-seq

Dose=0.01uM (Novartis)

Increased expression (7):
RPL31, RPL35, PPDPF, RPS13, PROX1, RPL23, RPL9

Decreased expression (4):
- REPIN1 (replication initiator 1)
- SLC22A17 (solute carrier family 22 member 17)
- ATPAF2 (ATP synthase mitochondrial F1 complex assembly factor 2)
- RBM15B (RNA binding motif protein 15B)
